Organism: Homo sapiens
Source: Enrichr library LINCS L1000 Chem Pert
Set type: genes differentially expressed after treatment with a drug or compound
Resource: https://clue.io/

Up-regulated or higher (88):
- ACKR4 (atypical chemokine receptor 4)
- AGL (amylo-alpha-1,6-glucosidase and 4-alpha-glucanotransferase)
- AHCYL2 (adenosylhomocysteinase like 2)
- AKAP8L (A-kinase anchoring protein 8 like)
- ALDH1A3 (aldehyde dehydrogenase 1 family member A3)
- ALDH1B1 (aldehyde dehydrogenase 1 family member B1)
- ALDOC (aldolase, fructose-bisphosphate C)
- ANKRA2 (ankyrin repeat family A member 2)
- ANXA7 (annexin A7)
- APBB2 (amyloid beta precursor protein binding family B member 2)
- ARL4C (ARF like GTPase 4C)
- ARRB2 (arrestin beta 2)
- ASIP (agouti signaling protein)
- ATAD2 (ATPase family AAA domain containing 2)
- ATP7A (ATPase copper transporting alpha)
- AURKA (aurora kinase A)
- BARX1 (BARX homeobox 1)
- BCL2A1 (BCL2 related protein A1)
- BICC1 (BicC family RNA binding protein 1)
- BIRC2 (baculoviral IAP repeat containing 2)
- BNIP3 (BCL2 interacting protein 3)
- C11orf71 (chromosome 11 open reading frame 71)
- C2CD2L (C2CD2 like)
- C5 (complement C5)
- C6orf47 (chromosome 6 open reading frame 47)
- C9ORF38
- C9orf40 (chromosome 9 open reading frame 40)
- CACNA1D (calcium voltage-gated channel subunit alpha1 D)
- CAPN9 (calpain 9)
- CAPNS1 (calpain small subunit 1)
- CAT (catalase)
- CCDC59 (coiled-coil domain containing 59)
- CCKBR (cholecystokinin B receptor)
- CCNA1 (cyclin A1)
- CCND1 (cyclin D1)
- CCR1 (C-C motif chemokine receptor 1)
- CD163 (CD163 molecule)
- CDKN2A (cyclin dependent kinase inhibitor 2A)
- CEP85 (centrosomal protein 85)
- COL6A3 (collagen type VI alpha 3 chain)
- COPS7B (COP9 signalosome subunit 7B)
- COPS8 (COP9 signalosome subunit 8)
- CORO1A (coronin 1A)
- CPNE6 (copine 6)
- CREBL2 (cAMP responsive element binding protein like 2)
- DCLK1 (doublecortin like kinase 1)
- DHRS12 (dehydrogenase/reductase 12)
- DIMT1 (DIM1 rRNA methyltransferase and ribosome maturation factor)
- ELP3 (elongator acetyltransferase complex subunit 3)
- EPHA3 (EPH receptor A3)
- F10 (coagulation factor X)
- FBXO24 (F-box protein 24)
- FCGR2C (Fc gamma receptor IIc (gene/pseudogene))
- FN1 (fibronectin 1)
- GHR (growth hormone receptor)
- GINS3 (GINS complex subunit 3)
- GPX3 (glutathione peroxidase 3)
- GRWD1 (glutamate rich WD repeat containing 1)
- GTF2H3 (general transcription factor IIH subunit 3)
- HCG4 (HLA complex group 4)
- HFE (homeostatic iron regulator)
- IDE (insulin degrading enzyme)
- IL22RA1 (interleukin 22 receptor subunit alpha 1)
- ISOC1 (isochorismatase domain containing 1)
- KEAP1 (kelch like ECH associated protein 1)
- KLHL35 (kelch like family member 35)
- LAMA3 (laminin subunit alpha 3)
- MAP3K4 (mitogen-activated protein kinase kinase kinase 4)
- NFIB (nuclear factor I B)
- NPC1 (NPC intracellular cholesterol transporter 1)
- NPY (neuropeptide Y)
- NSG2 (neuronal vesicle trafficking associated 2)
- PAGR1 (PAXIP1 associated glutamate rich protein 1)
- PATJ (PATJ crumbs cell polarity complex component)
- PLS1 (plastin 1)
- PRCP (prolylcarboxypeptidase)
- PROS1 (protein S)
- RASA1 (RAS p21 protein activator 1)
- RIPOR1 (RHO family interacting cell polarization regulator 1)
- SOS2 (SOS Ras/Rho guanine nucleotide exchange factor 2)
- STK10 (serine/threonine kinase 10)
- TAOK2 (TAO kinase 2)
- TBP (TATA-box binding protein)
- TEDC2 (tubulin epsilon and delta complex 2)
- UTP14A (UTP14A small subunit processome component)
- VCAM1 (vascular cell adhesion molecule 1)
- WASHC3 (WASH complex subunit 3)
- ZKSCAN5 (zinc finger with KRAB and SCAN domains 5)

Down-regulated or lower (81):
- ACTL7A (actin like 7A)
- ADAM11 (ADAM metallopeptidase domain 11)
- AGER (advanced glycosylation end-product specific receptor)
- AHNAK (AHNAK nucleoprotein)
- AKAP13 (A-kinase anchoring protein 13)
- AKR1C1 (aldo-keto reductase family 1 member C1)
- ALDH4A1 (aldehyde dehydrogenase 4 family member A1)
- ALX3 (ALX homeobox 3)
- ANGEL2 (angel homolog 2)
- ANK2 (ankyrin 2)
- ASB8 (ankyrin repeat and SOCS box containing 8)
- ASGR1 (asialoglycoprotein receptor 1)
- ATP5MG (ATP synthase membrane subunit g)
- ATXN1 (ataxin 1)
- AURKA (aurora kinase A)
- BBIP1 (BBSome interacting protein 1)
- BCKDK (branched chain keto acid dehydrogenase kinase)
- BCL10 (BCL10 immune signaling adaptor)
- BCLAF1 (BCL2 associated transcription factor 1)
- BLK (BLK proto-oncogene, Src family tyrosine kinase)
- BPHL (biphenyl hydrolase like)
- CACNA1I (calcium voltage-gated channel subunit alpha1 I)
- CALHM2 (calcium homeostasis modulator family member 2)
- CAPN1 (calpain 1)
- CASP10 (caspase 10)
- CBS (cystathionine beta-synthase)
- CD6 (CD6 molecule)
- CDC14A (cell division cycle 14A)
- CDH6 (cadherin 6)
- CDHR1 (cadherin related family member 1)
- CHD3 (chromodomain helicase DNA binding protein 3)
- CNN3 (calponin 3)
- CRB1 (crumbs cell polarity complex component 1)
- CRHR2 (corticotropin releasing hormone receptor 2)
- CRIM1 (cysteine rich transmembrane BMP regulator 1)
- CROCC (ciliary rootlet coiled-coil, rootletin)
- CRY2 (cryptochrome circadian regulator 2)
- CRYZ (crystallin zeta)
- CSTF2T (cleavage stimulation factor subunit 2 tau variant)
- CUL9 (cullin 9)
- DEGS1 (delta 4-desaturase, sphingolipid 1)
- DLGAP4 (DLG associated protein 4)
- DMAC2L (distal membrane arm assembly component 2 like)
- DPF2 (double PHD fingers 2)
- DSP (desmoplakin)
- DYNC1LI2 (dynein cytoplasmic 1 light intermediate chain 2)
- EHD1 (EH domain containing 1)
- EIF4G1 (eukaryotic translation initiation factor 4 gamma 1)
- ELK4 (ETS transcription factor ELK4)
- ENOPH1 (enolase-phosphatase 1)
- EYA2 (EYA transcriptional coactivator and phosphatase 2)
- FAIM (Fas apoptotic inhibitory molecule)
- FKBP1A (FKBP prolyl isomerase 1A)
- GAPDH (glyceraldehyde-3-phosphate dehydrogenase)
- GFPT1 (glutamine--fructose-6-phosphate transaminase 1)
- GPAA1 (glycosylphosphatidylinositol anchor attachment 1)
- HINT1 (histidine triad nucleotide binding protein 1)
- HRC (histidine rich calcium binding protein)
- IARS2 (isoleucyl-tRNA synthetase 2, mitochondrial)
- IL16 (interleukin 16)
- KDELR2 (KDEL endoplasmic reticulum protein retention receptor 2)
- L1CAM (L1 cell adhesion molecule)
- LINC01565 (long independently transcribed non-coding RNA 1565)
- LRP10 (LDL receptor related protein 10)
- MTCL1 (microtubule crosslinking factor 1)
- MYO1F (myosin IF)
- P2RY14 (purinergic receptor P2Y14)
- P2RY2 (purinergic receptor P2Y2)
- PPP1R17 (protein phosphatase 1 regulatory subunit 17)
- PTPRO (protein tyrosine phosphatase receptor type O)
- RABEPK (Rab9 effector protein with kelch motifs)
- RECK (reversion inducing cysteine rich protein with kazal motifs)
- RFX5 (regulatory factor X5)
- RNMT (RNA guanine-7 methyltransferase)
- SGF29 (SAGA complex associated factor 29)
- SMNDC1 (survival motor neuron domain containing 1)
- SOX11 (SRY-box transcription factor 11)
- STAT5B (signal transducer and activator of transcription 5B)
- SYDE1 (synapse defective Rho GTPase activating protein 1)
- TSPAN4 (tetraspanin 4)
- TUBB6 (tubulin beta 6 class V)

Gene set: CPC006 SNUC4 6H-trichostatin a-10.0
